Gene set: Repressive Prc1 Epidermis I53A GSE112398 1
Species: Mus musculus
Database: Enrichr library RNAseq Automatic GEO Signatures Mouse
Study: GSE112398
Set type: genes differentially expressed between conditions of a GEO RNA-seq study

Up-regulated or higher (250):
Prdm1, Slc6a17, Mgat5b, Kif1a, Pianp, Syt14, Mark1, Prox1, Lgr5, Tnik, Slc16a2, Man1a, Cntfr, Cacna1e, Tox3, Gjb2, Ltbp1, Sox9, Itpripl2, Tenm3, Slc40a1, Zdbf2, Kif21b, Rai14, Alcam,
Hoxc13, Nrp2, Krt79, Col9a3, Nr4a3, Grb10, Cyfip2, Dpysl3, Six4, Slc39a8, Bach2, Ptprk, Ank, Syt7, Dkk3, Lrp3, Greb1, Wnt5a, Bmp4, Csrp1, Gnao1, Unc5b, Cacna1h, Pdlim4, Acot1,
Runx1, Gria3, Shank1, Ptpru, Clip3, Nkd1, Ddah1, Ncam1, Plod2, Atxn1, Lingo1, Hmga2, Hr, Mertk, Cacna1g, Kcnd3, Elmo1, Tgfa, Zfhx4, Ccbe1, Samd4, H2-K1, Ptprd, Scube1, Krt7,
Msrb3, Nol3, Cspg4, Cers4, Gjb6, Nfe2l3, Pcdh19, Map1b, Nfatc1, Cadm1, Lhx2, Kcnn3, Asxl3, Adamts17, Myh10, Sv2b, Eps8, Sox11, Slc16a7, Sema4g, Nes, Nav1, Astn2, Trps1, Notch2,
Creb5, Dnajc6, Dpysl5, Cald1, Nebl, Sulf2, Tspan18, Grik5, Fn1, Dchs1, Akt3, Sncaip, Cux1, Cgnl1, Celf2, Rnf144a, Lamb1, BC034090, Slc7a2, Ak4, Sfrp2, Homer2, Unc13b, Adcy7, Lgr4,
Ppp1r9a, Diras2, Kirrel1, Flnc, Cobll1, Speg, Fbln2, Hspb1, Basp1, Lgr6, Cgas, Vdr, Cpe, Kcp, Espn, Sdc3, Pard3b, D430041D05Rik, Slc22a23, Me1, Fgd5, Igfbp4, Grhl1, Efnb3, Runx2,
Mycn, Tshz3, Syngap1, Clcf1, Scube3, Synpo2, Adgrb1, Arl15, Kank2, Six2, Hspa2, Fam107b, Zfp57, Pappa, Fblim1, Cnn3, Lmx1b, Rnf150, Igdcc4, Bend4, Dbn1, Spock2, Flnb, Slc4a4, Tpm1,
Sema5b, Itgb8, Aff3, Igf2bp2, Slc38a1, Zc3h12c, Chst11, Fgfr1, Serpinb2, Ndrg1, Krt16, Tamalin, Lpcat4, Fmnl2, Shh, Kcna1, Hmcn1, Spo11, D430019H16Rik, Pde5a, Prrg3, Ptch2, Sfmbt2, Col27a1, Prss35,
Eif4e3, Tns3, Clmn, Sdk1, Irx1, Timp2, Frem1, Msi1, Eml5, Cpxm1, Doc2b, Nlgn2, Serinc5, Ndrg2, Hip1, Rragd, Mme, Sfrp1, Faxc, Slc25a23, Camk2n1, Tgfb3, Foxred2, Chd7, Gpr27,
Myrf, Kcnh7, Plekhg1, Begain, Abcc8, Gabbr1, Emid1, Map3k15, Sox5, Vcan, Adamtsl1, Tgfb2, Trim2, Septin3, Camk4, Trabd2b, Pdzrn3, Cplx2, Sorcs2, Trank1, Dnm1, Ephb2, Col14a1, Zfhx3, Sema3e

Down-regulated or lower (250):
Abca9, Abcc5, Abtb3, AC149090.1, Acaa2, Ackr4, Acsbg1, Adamts14, Adtrp, Agtr2, Ahcyl, Ahnak2, AI607873, Anln, Antxr1, Aox4, Apoe, Art4, Atp1b3, AU015836, Bmpr1b, Brca1, C1qb, C1qc, C1s1,
C3ar1, Ca13, Casp8, Cavin3, Cbr2, Cbs, Ccna2, Cd109, Cd33, Cd48, Cd53, Cd74, Cdca3, Cdk2ap1rt, Cdon, Cfh, Chst3, Ckmt1, Clca3a1, Clca3a2, Clec4a3, Clec5a, Clspn, Cluh, Col12a1,
Col17a1, Col1a1, Col1a2, Col3a1, Col4a6, Col6a3, Coro1a, Csf1r, Ctss, Cyp2w1, Cyp4b1, Cysltr1, Dab2, Dgcr6, Dhx29, Dio2, Dock10, Dok4, Dpt, E2f8, Edaradd, Efemp1, Ehd2, Entrep1, Eogt,
Exph5, Fam111a, Fam162a, Fat2, Fbxo5, Fcer1g, Fermt3, Fgr, Foxm1, Fth1, Fzd10, Gadl1, Gdnf, Gdpd2, Ggta1, Gm14633, Gm15196, Gm17743, Gna14, Gnai1, Gnptab, Gpr141, Gpr15lg, Gstm1, Gvin3,
H1f0, H1f4, H1f5, H2-Aa, H2-Eb1, H2ac15, H2bc13, Havcr2, Hmga1, Hmgn1, Hoxa2, Hoxc4, Ighm, Il1r2, Il20rb, Il36rn, Il6st, Ildr2, Inka2, Inpp4b, Inpp5d, Itgam, Itgax, Itgb2, Kcnj2,
Kif20b, Klf3, Klk10, Klk13, Kntc1, Krcc1, Krt14, Krt15, Krt5, L3mbtl3, Lacc1, Lancl1, Laptm5, Lgals8, Lig1, Lilrb4b, Lmnb1, Lox, Lsp1, Ly6a, Lyve1, Lyz2, Mad2l1, Mapkapk3, Mapre2,
Mcm3, Mcm5, Mcm6, Mfap4, Mgll, Mki67, Mndal, Mob3b, Mpeg1, Mrc1, Ms4a14, Psap, Myh4, Nat8l, Nbn, Nckap1l, Nfia, Nfic, Nin, Nipal2, Oas2, Ogn, Oxct1, P2ry1, P2ry13,
P3h2, Parp10, Pbk, Pcdh20, Pcdh7, Pdgfc, Pglyrp4, Phip, Pik3c2g, Pla2g4a, Plac9, Plbd1, Plek, Plek2, Pls1, Pola1, Popdc3, Pou2f3, Pou3f1, Prim1, Prkdc, Prss23, Psme2, Ptpn13, Ptprc,
Pmp22, Rab27a, Ralbp1, Ran, Rangap1, Rapgefl1, Rasgrp1, Rassf6, Rbpj-ps3, Ring1, Rnase4, RP23-296K6.1, Rpl3-ps1, Rps8, Satb1, Sema3c, Sema3f, Sema4b, Serpinb1a, Serpinb7, Serpinf1, Sgo1, Sh3rf2, Skap2, Slc16a14,
Slc1a3, Slc24a3, Slc27a3, Smim10l1, Xdh, Sox6, Stfa3, Sult5a1, Tchh, Tent5a, Tgfbi, Tgm5, Tlr7, Tmem119, Tmpo, Tmt1a3, Tnxb, Lcp1, Tppp3, Tuba1c, Tubb5, Ugt1a6a, Vim, Wnt4, Zhx2
